CTNNB1 KD human GSE18560 sample 1274
Homo sapiens, Enrichr library Gene Perturbations from GEO

Study: GSE18560
Set type: genes differentially expressed after knockdown, knockout, mutation or overexpression of the named gene
Resource: http://www.ncbi.nlm.nih.gov/geo/

Up-regulated or higher (242):
INAVA, B2M, EIF3D, KRT18, P4HB, ECH1, PPIB, CLIC1, S100A6, ARF4, RABAC1, KLF4, TMBIM6, ISX, SMIM14, MMADHC, COXFA4L3, TMSB10, ID2, UGDH, ZFAS1, IL1R2, ZG16, AGR2, PRSS3,
MKNK2, KRT8, SFN, PPA1, YWHAZ, NSA2, TMEM256, RPL36AL, RPL19, TSPAN8, YWHAG, PDLIM1, MYL6, AP3S1, BTN3A2, ACTN4, UGT1A4, PDZD11, PRR15L, ARCN1, REG4, S100A16, RPS8, SPTBN1, DYNC1I2,
TIMP1, HSPA5, CDH17, TPP1, DAD1, SLC25A6, PLS1, TOB1, RRAGA, RPS5, COX7A2L, AKR1C1, S100A10, VPS28, UGT1A10, EPB41L4A-AS1, SEC23A, TST, ACY1, EEF2, CD63, EIF2A, MUC2, ANXA2P2, EIF3E,
TSPAN1, TFF1, PABPC3, SELENBP1, S100A11, MGLL, IFI27, CCNG1, C19orf33, KLK10, CAT, MID1IP1, RPL3, CKMT1A, ALDH2, RAP1B, S100A14, COXFA4, ME1, UGT2B17, EFNB2, ANAPC13, S100P, UBE4A, GSKIP,
SLC7A7, FTH1, ANXA4, UBA52, CUTA, RPL7A, PRKAG1, LGALS3, TALDO1, CSTB, NDUFAF3, RPL36A, FXYD3, MSMO1, MALL, AKR1C3, SNHG19, EZR, HADHB, ASS1, KDELR3, DANCR, MXI1, CEACAM6, EIF4A2,
CCDC51, ZG16B, OST4, VAT1, HINT1, GABARAP, RTN4, KRT20, ARLN, DUSP5, PIGP, FOXQ1, H2BC12, RPL13AP6, GABARAPL2, CEBPD, PAM, RPL13A, LCN2, HMGCS2, SDCBP, RPL29, SSR4, FABP1, HIGD2A,
ANXA2, TOMM20, EIF3H, NCOA4, ACSL1, ITM2B, MISP, SLPI, TMSB4X, MYL12A, CHMP2A, IL32, LGALS3BP, QARS, GASK1B, C18orf32, SCP2, F2RL1, JUP, MGST1, NHERF1, LTA4H, ACTG1, PTRHD1, RPL11,
RNASEK, MT-ND3, FCGBP, TXNDC17, PRDX5, RPS29, TAX1BP3, TFF3, SPRY2, RPS9, IDH1, PERP, SPINK4, RHOC, CERS2, CMBL, PLS3, SELENOS, GPRC5A, ANXA3, RPL26, SNHG8, TMEM139, FTH1P5, STUB1,
RPL18AP3, FTL, SMIM19, LGALS4, CEACAM5, SLC67A1, CYSTM1, ORMDL2, LAMTOR1, FLNB, CLTA, SPATA20, MVP, UGT2B28, ATP6V0D1, MRPL33, TMEM45B, MYOF, PDCD6IP, AKR1B10, SULT1A1, RPL12, UGT2B15, RAB25, TSPAN3,
ST13, HERPUD1, GTF3C6, PAPSS2, RPS14P3, MRPL53, EIF3G, TSPAN13, PIGR, ISG15, CD164, RPS25, CRIP1, ETHE1, KRT19, SCAND1, WBP1

Down-regulated or lower (358):
PSMD8, SLC3A2, GLRX5, EIF4G1, SSRP1, TMA7, ZWINT, UQCRH, EIF5A, H1-10, PTTG1, AP2S1, DPEP1, CBX3, NME1, TRMT5, NUCLEOLIN, ATP5F1B, GYG1, IFITM3, MELK, VDAC3, TRA2B, CDK2AP1, UBE2S,
PIGY, DEK, PPIF, SOX9, DCXR, HMGB2, SNRNP25, MRPL11, DDX39B, UBE2C, SLC9A3-OT1, SLIRP, SPCS2P4, TUBG1, TFRC, IFI30, ISCU, TP53, PTMAP5, TPRKB, MIR1244-3, TXNDC5, MAD2L1, MRPL3, ALDH1B1,
COX8A, YWHAQ, NEDD8, CKB, AHSA1, EPHB2, TRABD2A, PHGDH, SDHA, ZNF511, SPR, UQCRFS1, NSMF, LSM7, UNG, LMNB1, RCN1, STRA13, SAPCD2, DUT, CRIPTO3, MCM2, NDUFB10, PYCR1, GPA33,
CDKN3, NMU, CFAP20, RRM1, ATP5ME, MCM7, PDIA6, HMGN1, RFC4, SYNCRIP, NUPR1, TPI1, HDGF, C1QBP, PSAT1, MCM5, IER3, NPM1, STRAP, RAN, RPL22L1, H3-3B, MYBL2, PCNA, C2CD4A,
GPX4, FH, CCNA2, PCLAF, LSM5, LONP1, HMGN2, CDT1, SRSF9, MT1HL1, ASNS, SLC12A2, TUBA1C, NARS1, SRSF2, HDHD5, ERH, HNRNPA3, PDZD8, ATF4, PTGES3, POLR2G, RNPS1, TMEM97, MCM6,
JTB, ANP32B, H1-0, ADORA2B, COX5B, TYMS, NDUFA1, NRARP, ETS2, NHP2, ID1, LAPTM4A, WBP11, SNRPA, RRM2, EPCAM, ENO1, TUBA4A, SLC25A5, SF3B6, CIAO2A, NDUFS5, RGMB, CUEDC2, HIKESHI,
PFKL, IARS1, NELFCD, TUBB4B, UHRF1, SNRPG, EIF4EBP1, MT1X, PLK1, DDX39A, CYB5B, SLBP, RNASEH2A, DNMT1, TRIP13, SUPT4H1, LCN15, CHCHD3, H2AX, GPI, TAGLN2, CCT6A, MARCKSL1, SLC25A39, HSPE1,
MRPS17, SLC1A5, ZNG1F, NAE1, RCC2, SETP4, LBR, HES6, STOML2, TMEM106C, NDUFAB1, DKC1, CDC20, PPP1R1B, CCT8, MCM4, ASCL2, CDK4, WDR82, YWHAE, SUMO3, SACK1D, LASP1, NDUFA3, TPX2,
AKR1B1, STIP1, SUMO2, SERBP1, MCM3, KPNA2, POLR2E, ISOC1, EXOSC8, NDUFS6, NME1-NME2, NDUFS3, CENPW, MRPL36, TXNL4A, SET, MT1H, PHB2, UQCRC1, BIRC5, THOC3, SLC7A5, ADAR, CHCHD1, ATP5PF,
ATP5F1C, SAC3D1, MT-CO1, PPT1, ALYREF, EPHB3, DYNC2I2, SRP9, MORF4L2, EIF3CL, TSC22D1, TOMM5, MRPL37, TXNDC12, MYD88, SNRPD3, PBK, NDUFA12, MT1F, MTHFD2, RACGAP1, IRAK1, XPOT, LOC100505584, TRIB3,
CEBPB, H3P6, MRPL16, UQCR10, PSMB6, GGCT, H2AZ1, SNRPD1, HNRNPAB, VDAC2, GARS1, HNRNPL, BOLA3, H4C3, PSMG1, MTHFD1, DPM1, DHCR24, UBE2T, HNRNPUL1, SYK, CD81, CCNB1, PSMB3, UQCRC2,
LSM3, MRPS24, LDHA, PRC1, SNRPB, RPA3, SOD1, HAUS1, FNDC10, SAT1, PSMA1, OAT, SNX5, SNRPF, ID3, CCT7, MT2A, LOC728825, FEN1, GAR1, BUB1B, PHLDA1, ODC1, TMEM80, SIGMAR1,
POP5, SMOC2, RANBP1, ATP5MC3, COX7B, FADS1, PRMT1, SCD, PSMA6, IFITM2, CACYBP, HSP90AA1, DHX15, ITGAE, VSNL1, NAA50, GOT2, DHRS2, CKS2, MT1E, CYC1, PTMA, ILF2, NDUFA13, AARS1,
GET1, CTNNB1, MRPL4, POLE3, HMGB1, PAICS, SNRPD2, MYC, PPP1CC, NUSAP1, TUBB, FBL, IFITM1, POLD2, MLEC, EMG1, CCT2, YBX1, ASF1B, TUBA1B, WSB2, FANCG, CARM1, HNRNPR, TMX2,
RBBP7, NDUFB11, TRIM28, CKS1B, HSP90AB1, NDUFA6, TK1, XRCC6
